LJP006 A549 24H-radicicol-0.37
Homo sapiens, Enrichr library LINCS L1000 Chem Pert

Set type: genes differentially expressed after treatment with a drug or compound
Resource: https://clue.io/

Up-regulated or higher (33):
- ABAT (4-aminobutyrate aminotransferase)
- APOA2 (apolipoprotein A2)
- APOB (apolipoprotein B)
- BID (BH3 interacting domain death agonist)
- CADM1 (cell adhesion molecule 1)
- CAST (calpastatin)
- CCND2 (cyclin D2)
- CD36 (CD36 molecule (CD36 blood group))
- CDH1 (cadherin 1)
- DDX3Y (DEAD-box helicase 3 Y-linked)
- EIF1AY (eukaryotic translation initiation factor 1A Y-linked)
- EIF5A (eukaryotic translation initiation factor 5A)
- FBXO11 (F-box protein 11)
- GATA3 (GATA binding protein 3)
- JAM3 (junctional adhesion molecule 3)
- KDM5D (lysine demethylase 5D)
- KRT5 (keratin 5)
- NLRP2 (NLR family pyrin domain containing 2)
- PPBP (pro-platelet basic protein)
- RPS26 (ribosomal protein S26)
- SCGB2A2 (secretoglobin family 2A member 2)
- SERPINA1 (serpin family A member 1)
- SERPINA3 (serpin family A member 3)
- SFRP1 (secreted frizzled related protein 1)
- SPTSSA (serine palmitoyltransferase small subunit A)
- TIMP3 (TIMP metallopeptidase inhibitor 3)
- TMEM47 (transmembrane protein 47)
- TMT1A (thiol methyltransferase 1A)
- TP53 (tumor protein p53)
- TXNIP (thioredoxin interacting protein)
- VCAN (versican)
- ZNF589 (zinc finger protein 589)
- ZNF91 (zinc finger protein 91)

Down-regulated or lower (33):
ADRB2, AKAP12, ALOX5AP, CAPNS1, CD47, CHST2, CSGALNACT1, CSTA, CTNNAL1, CYCS, DKK1, EREG, F3, FXYD5, GNA15, GPRC5A, HLA-DQA1, HSPA6, IFT57, IGL, KCNJ15, LCN2, NMU, NT5E, RRAS2,
SCG5, SPRY2, TBCB, TMEM147, TSC22D1, UBA2, VAT1, ZNF146
